epiandrosterone
Homo sapiens, DSigDB

Evidence: expression signature from Connectivity Map microarrays

Down in HL60 cells (1):
- SLC16A3 (solute carrier family 16 member 3)

Up in MCF7 cells (4):
- CXCL12 (C-X-C motif chemokine ligand 12)
- EGR3 (early growth response 3)
- MYBL1 (MYB proto-oncogene like 1)
- IFITM1 (interferon induced transmembrane protein 1)

Down in PC3 cells (2):
- APP (amyloid beta precursor protein)
- TAF15 (TATA-box binding protein associated factor 15)

Up in PC3 cells (3):
HMOX1, INSIG1, LDLR
